BRD-K83183132
Homo sapiens, Harmonizome dataset LINCS L1000 CMAP Chemical Perturbation Consensus Signatures

Set type: small molecule perturbation
Association: gene-small molecule associations by differential expression of gene following small molecule perturbation
Measurement: gene expression by L1000 assay

Increased expression (212):
BRCA2, RAD51, TEX14, PCDH8, ENTREP2, MTRF1, PPY, WASHC3, PAH, ISCU, AGPAT5, MRPL46, UQCR10, SCAI, OIP5, SS18L1, MOB3B, BORA, CCDC88C, XPO4, POLG2, RNF44, GID4, FUT8, MKKS,
RABEPK, CRHBP, CHRM3, NDUFAF4, RNASEH2B, RGS19, RFC3, DTWD1, KIAA0408, SCO2, UGT2A3, CRYAA, AJAP1, GIPC2, ZBED4, SPINK2, INTS13, NELL1, LILRA2, FCGR3B, KCNMB4, TIGAR, XRCC4, SNAP29, SEC61B,
CGB3, MZB1, CCDC51, TNFRSF17, UQCR11, REG1A, MAPKAPK5-AS1, CEP152, GATA6, GPR176, ZBTB25, REXO2, PLXNC1, TSPAN2, ALDH1B1, C1QTNF3, DNAJC15, KCMF1, PMFBP1, SUCLG1, MAGOHB, ZNF189, TXNDC15, FGF13, TAF13,
RPL26, OR2J3, BMAL2, ADAM2, PARPBP, MAPK11, CHML, CTSE, H2BC3, SLC17A1, ADSL, R3HCC1L, RAD51AP1, FKBP11, SLC28A2, NVL, H4C1, MRPL57, EXO1, ZWILCH, PFDN1, CDH12, PDHX, GAP43, NUDT15,
ACYP1, ADH6, H3C1, PPCDC, PRIM1, PAM16, NTAN1, TH, NUDT9, SLC66A2, KCNK12, SLCO4A1, CDC42EP1, INHA, NEUROD6, NPHS2, CADM1, SYN3, TAF9, CYTH4, KL, CEP295, NPHS1, MBNL3, POLR3G,
ALKBH1, KLK1, TENM3, PGF, UCN, BMP2K, UFM1, ACP1, TRPV5, ARSF, SEC61G, SULT4A1, NAT8B, LPIN1, FXN, CDKN2A, MELK, FBXL14, PTPRD, CACNA2D3, TIPIN, PCGF1, HAO2, LST1, TSLIG2,
MRPL36, NKAPD1, HP1BP3, ADGRE2, ANTKMT, YARS2, CDC25C, AGRN, CYP19A1, NDUFB3, SST, IL1R2, ABHD3, SMIM7, PWAR5, DUSP22, FAABTP, NUDT11, ACAA2, CCIN, USPL1, ZNF271P, SPR, COX7A2L, BRCA1,
MRPS11, AIF1, MYOG, NECTIN3, BCAT1, GRIK1, ODR4, RABIF, OR6A2, ATF4, VIP, SULT1E1, CBLL1, MC4R, KLHL4, NDUFAF7, ARHGDIB, PLS3, VPS13A, LILRA1, SLC25A17, KIAA1549L, ORC6, TMA7, TXNL1,
APBB3, LDB2, VENTX, MRPS31, CEP55, FUBP3, LRIF1, IL1RAPL1, ZNF345, RAVER2, CNTN6, LIAS

Decreased expression (208):
HCP5, TRAF3IP2, MAP3K5, TPD52L1, HS3ST1, NFIX, PIR, SNF8, SSRP1, TJP3, DNMT1, DHX8, TALDO1, STX4, LRBA, ELF3, LMF1, AQP5, PSMB4, ZNF862, PEX6, PPP1CA, CNKSR1, POU6F1, DDX52,
CCL2, PLP2, AHCYL1, CCNO, NASP, FIG4, CDK20, TCIRG1, ZSCAN18, BACE1, WWP2, DNAH7, PIAS3, SCAMP3, POLD2, SLC22A5, BCKDHA, IFT70A, KHDRBS1, LIMA1, ALOX15, TMEM231, SF3B4, TNPO3, CUL4B,
CCND3, PZP, GPD2, PTPN6, ABCF3, COL4A3, PSMB1, FUS, HEG1, UCP2, ANXA11, TRAPPC6A, FNBP4, GPKOW, HLA-F, MYOM1, IFT122, IFT56, MYO6, GBP2, EPHA1, LEPR, DHX9, CDK5RAP2, HLA-DMA,
TCL6, HLA-C, SZT2, ZMYND10, FAT1, SORBS2, DLX6, AGO1, KDM1A, TRIM31, ARFGAP2, SMARCD2, CUL7, ABCC3, CTSL, GOLGA2, PFKP, SNX13, U2SURP, PLCD1, ADAMTSL4, GPRC5B, GNL1, ACAN, ZMYM3,
ENTPD3, GRAMD2B, SELENBP1, F13A1, FUT2, TSR2, KAT5, CPT1A, USP24, DTNB, FGD1, PACRG, G6PD, DHTKD1, MAGED1, ARAF, HLCS, GRB7, LRP1, CDC5L, ALDH18A1, CD226, FUZ, GPRIN2, WASF2,
FKBP10, RAB11FIP1, FAM149A, SKIC2, KDSR, ESYT1, CFH, ADH7, NFIC, SYNRG, PTGIR, ILRUN, MET, TRPC4AP, PSMD13, HLA-B, HSD17B10, CCDC22, TBC1D5, WNT5A, DUOX1, LRRC36, YLPM1, DPP3, PPME1,
ACADVL, EXT2, MATN1, SSH3, RAP1GAP, TMEM8B, LY75, OMG, TMEM109, STATH, SNRNP200, RNF146, CUL9, ORAI3, PAK4, NAP1L4, ULBP1, GIMAP5, RPGRIP1L, UST, PRAF2, UBAP2L, DLX5, DAB2, MTMR1,
BTN3A1, SERPINB6, HSD17B3, TMBIM6, CTSZ, CAND2, HNRNPM, GSDMB, KIF25, MEN1, CCS, SAFB, LAPTM4B, PSMD2, CKMT2, WDR13, EIF4G1, DPT, CYP1B1, KLHL27, PCGF2, PATJ, MR1, ANP32B, LTBP1,
SON, CCDC85B, PBX2P1, EPHA2, DDHD2, TRIM21, CTSB, COL4A4
